Organism: Homo sapiens
Source: Harmonizome dataset LINCS L1000 CMAP Signatures of Differentially Expressed Genes for Small Molecules
Set type: small molecule perturbation
Association: gene-small molecule associations by differential expression of gene following small molecule perturbation
Measurement: gene expression by L1000 assay

Increased expression (46):
APOD, AQP3, ARHGDIB, BTG1, CALML5, CCDC92, CD99, CLDND1, CSTA, CXCL14, DDIT4, GLUD2, GPX3, HSPA1A, IFI27, IFITM1, IGFBP3, IGFBP7, IL7R, KLF4, KLF6, KRT14, KRT15, KRT5, KRT6A,
KRT6B, LAMC2, LAPTM5, MAFB, MAP1B, MAP4K4, NDRG1, PDLIM5, PLOD2, S100A7, S100A8, S100A9, SFN, SLC11A2, SLC1A1, SPARC, SPRR1A, SPRR1B, TACSTD2, TNFSF10, TUBA1A

Decreased expression (28):
POLD4 KDELR3 PNKP NIPSNAP1 CTTN GALE NOTCH1 IFRD2 DHRS2 ASS1 UCP2 TFPI2 CBR1 OXA1L ETFB SEL1L3 NEAT1 CBS TAF10 FADD AK1 BAX LGALS4 ARFIP2 ORMDL2
LRRC17 SKIC2 LOC100505650

Gene set: BRD-K06436323_3-ethyl-6-{4-[3-(trifluoromethyl)phenyl]piperazin-1-yl}pyrimidine-2,4(1H,3H)-dione_PC3_24.0_h_10.0_um
